CRCGN015_HEPG2_48H:J14
Homo sapiens, Harmonizome dataset Carcinogenome Chemical Perturbation Carcinogenicity Signatures

n-nitrosodiethylamine 33.43 um perturbation at 48 h in HEPG2 (Carcinogenome)

Set type: small molecule perturbation
Association: gene-small molecule perturbation associations by differential expression of gene following small molecule perturbation
Measurement: gene expression by L1000 assay

Increased expression (2):
- KIF5C (kinesin family member 5C)
- P4HA2 (prolyl 4-hydroxylase subunit alpha 2)

Decreased expression (5):
PECR, PSMD10, TARBP1, TM9SF3, MT1X
